Gene list: Expression In SA01 Vs VUB03 NPCs GSE7178
Species: Mus musculus
Database: Enrichr library HDSigDB Mouse 2021
Study: GSE7178
Set type: gene signatures collected for Huntington's disease research
Resource: https://www.hdinhd.org/

Genes (73):
Aifm1, Atp6ap2, Bex6, C1galt1c1, Cdc42se2, Chm, Chml, Cntrl, Dcakd, Ddx17, Ddx3x, Ddx3y, Dpf2, Dpp6, Eif1ax, Elp5, Enox2, Ep400, Fmnl2, Fundc1, Gstt1, Helq, Hsdl2, Itgb1bp1, Kdm4b,
Kdm5c, Kdm5d, Kdm6a, Lamp2, Mbtps2, Mcts1, Miat, Morf4l2, Mospd2, Mrps33, Mtmr1, Ndufb11b, Nkap, Nxph3, Pdha1, Pdha2, Prdx4, Psmd10, Psph, Pura, Pwwp3b, Rap2c, Rbbp4, Rbbp7, Rbm46,
Rgmb, Rnf213, Rps4x, Scn8a, Septin6, Slc25a14, Slitrk4, Tceal1, Tmem97, Trappc2b, Trappc3, Uba1, Ube2a, Usp11, Usp9x, Usp9y, Uty, Wdr44, Xiap, Xpnpep3, Zbtb39, Zfx, Zmynd8
